Organism: Homo sapiens
Source: Enrichr library L1000 Kinase and GPCR Perturbations
Set type: genes differentially expressed after knockdown, knockout, mutation or overexpression of the named gene
Resource: https://clue.io/

Up-regulated or higher (300):
AAMDC, ACE, ACKR4, ACSBG2, ACSL6, ACSM1, ADAMTS6, ADCYAP1R1, ADRB3, AFAP1, AGL, AKT2, ALDH7A1, ALOX5, AMZ2, ANKRD34C, ARHGAP26, ARHGAP35, ASCL3, ASGR1, ASIC1, ATG16L1, ATP6V1G2, ATP8B3, BBS9,
BCHE, BGN, BRD7P3, C2CD3, C8orf44, CA11, CACNB2, CAMK2G, CAMSAP1, CAPN6, CBX5, CCDC88C, CCNH, CCZ1, CCZ1B, CD33, CDH13, CDK19, CENPE, CEP41, CEP57, CERS4, CFAP45, CFAP46, CHAC1,
CHRND, CLEC4E, COG7, CPQ, CROCCP3, CRTC3, CSNK1G1, CTAG2, CTNNBIP1, CYP2E1, CYP2U1, CYP39A1, CYSLTR2, DCAF4, DES, DGKA, DIAPH2-AS1, DKFZP434C153, DNAH3, DNAH6, DNAH9, DNAJB5, DNAJB6, DOCK3, DOK5,
DOP1B, DRD2, E2F2, EFHD2, EIF3H, EIF4G3, ELAC2, EPB41L4A, EPB41L5, EPHA5, EPM2A, ERI2, FABP6, FAM153A, FAM215A, FAM234B, FAM90A1, FGD1, FGF22, FGF5, FLJ20712, FOXJ1, GALNT3, GJD2, GK2,
GLP1R, GNAT2, GNB1L, GNL1, GPATCH4, GPR137, GPR63, GRIK1, GRM1, GSN-AS1, GSTCD, GTF3C4, GTPBP2, GUCY1A1, HCG4B, HCRTR2, HIGD1B, HLA-DRA, HR44, HSD17B3, HSPB3, IBA57, IFNA7, IFT27, IL9R,
INHA, ITGAM, JHY, JRK, KAT7, KATNIP, KCTD20, KIAA1654, KIF13A, KIF25, KIF2A, KIR3DL1, KLF12, KLF15, KTN1, L3MBTL1, LAIR1, LINC01963, LMOD1, LOC100131825, LOC100287483, LOC100505870, LOC400084, LOC92249, LPP,
LRRC2, LSM14B, MAGEA4, MAGEL2, MAGI2, MAP2K5, MAP3K20, MAP9, MAPK8, MARCHF2, MC5R, MCM3AP, MGC2889, MKNK1, MMP26, MRPL2, MT3, MYO7A, NAXD, NKX3-1, NKX3-2, NOD1, NOL3, NOS1, NOTCH4,
NOVA2, NPAP1, NPIPB3, NPM3, NPVF, NRIP2, NRXN1, NUP133, NUSAP1, OAZ3, OCLM, OGN, ONECUT1, OPLAH, OR10H1, OR1G1, OR6A2, OR7C1, OR7E19P, P2RX2, PARP1, PAX9, PCDH1, PCYT1B, PDE4DIP,
PDE6B, PGM5, PHKG2, PKLR, PLA2G4A, PLXNA2, POLQ, PPP1R12B, PRDM9, PRKAB2, PRKACA, PRRC2B, PSKH1, PSMA1, PTTG3P, QRICH1, RANBP3, REG3A, REST, RFPL3, RGS3, RNASE1, RNF185, RNF208, RORB,
RORC, RPH3A, RPRM, RRH, SAMD14, SCN8A, SETD2, SH3GLB1, SHOX2, SIK2, SIRT5, SLC28A3, SLC30A3, SLC35E1, SLC66A3, SMC3, SMG7, SMPX, SND1-IT1, SOX2, SPAG8, SPTB, SSR4, STATH, SYN3,
SYNC, SYT12, TACR1, TAF7, TAS2R16, TBX1, TBXT, TCEAL2, TCF20, TDRD12, TEX13A, TGM4, TIAM2, TM6SF1, TMCO6, TMEM238L, TMEM8B, TONSL, TPST2, TRAPPC6A, TRAPPC9, TTK, TTLL5, TUBGCP2, ULK1,
USP21, VN1R1, VPS11, WRNIP1, WT1-AS, XAF1, XPNPEP3, ZBED4, ZBTB22, ZC2HC1A, ZC3H3, ZFAND6, ZMAT4, ZMYM1, ZMYM4, ZNF205, ZNF219, ZNF221, ZNF277, ZNF280B, ZNF287, ZNF302, ZNF460, ZNF768, ZPBP

Down-regulated or lower (300):
AACS ABCF3 ABI1 ACE2 ACTR6 ADAM10 ADNP2 ALLC ANKZF1 ANXA7 AP3S2 AP5S1 APH1B ARHGEF10 ARK2N ATXN7L1 AURKAIP1 B3GAT3 BACE2 BFSP2 BLK BOP1 BTBD18 BZW1 C1orf50
CACNA1B CAD CAT CCDC51 CCT4 CCT5 CDC25A CEMIP2 CEP170 CEPT1 CHMP3 CHMP7 CHORDC1 CHPF CHRNA6 CLCN2 CLCN6 CLK4 CLP1 COASY COL17A1 COX17 CRK CRYBA1 CSK
CTSC CYP2F1 CYP4F2 DDB2 DDX42 DHX34 DLG1 DPH2 DPYSL2 DUSP12 E4F1 ECE1 EHBP1 ELL EMC7 EML3 ENTPD2 ERGIC3 ERP29 EVA1B FAAP100 FAM174C FBXO24 FBXO41 FGF17
FMO1 FOXJ3 FOXL1 FOXN2 FTO FZR1 GABARAPL2 GAMT GDF15 GFPT1 GIPC1 GIPC2 GOLGA7 GPKOW GPR35 GPR39 GPT GPX1 GPX4 GRAMD4 GSS HAVCR1 HERC2P3 HIPK3 HOXA3
HS2ST1 HSPA8 IGF1R IMP4 IMPG2 ING1 IP6K2 JADE2 KAT5 KCNK15 KCNK7 KRT18 KRT8P12 L1TD1 LDLR LEFTY2 LEPROTL1 LINC01711 LMTK2 LOC145678 LSM1 LTN1 MAP2K6 MAP6D1 MAP7D1
MAPK1IP1L MAPK8IP3 MCF2 MEAF6 MED8 MEGF9 MEX3C MEX3D MNMIP1 MPC2 MPL MPZL1 MRPS11 MRS2 MT1H MTERF4 MTIF2 MTMR12 MTMR2 MTMR8 MVP MYD88 NADK NELFB NF2
NIPA2 NKX2-8 NPC2 NR2F6 NSL1 NXPE3 OLIG2 OPRM1 OR10C1 OR12D2 PACS2 PAFAH1B2 PANK2 PAX5 PCBP4 PGP PHF1 PHOX2A POLR2K POLR3F POLRMT POP5 PPIF PPM1G PPP1R13L
PPP2R3C PRAF2 PRKCD PRKD2 PRMT5 PSMB5 PSMG1 PTGES2 PTPN21 PTPRG R3HCC1 RABGGTA RALBP1 RANBP6 RARA RBM15 RBM25 RBM7 RCAN3 RCBTB1 RCHY1 RCN2 RDH14 RHOBTB2 RIOK3
RNF126P1 RNF32 RPLP0 RPN1 RRP1 RTCB RYBP S100A12 SACK1E SAFB2 SCAP SCN5A SCNN1G SDF2 SDF4 SEC61A2 SESN1 SH2D3C SHMT1 SHPK SIDT2 SIRT4 SKAP2 SLC13A1 SLC25A15
SLC25A44 SLC35A1 SLC35F2 SLC35F6 SLC38A1 SLC38A12 SLC38A2 SLC5A12 SLC67A2 SLC9D1 SLTM SMG5 SNX6 SOX15 SPATA31C2 SPHK2 SPON2 SPR SRPX SS18 STAT2 STK17A STMN1 STX7 SURF1
SYCP1 TAGLN TBC1D2 TBX10 TCF3 TGFBI TGIF1 THOC6 TICAM1 TIPIN TMEM50A TMEM94 TNFAIP6 TNFRSF10B TPRKB TRAF4 TRAPPC12 TRIM9 TSG101 TSPAN3 TTC23 TUBA1A TUBB3 TUBG2 UBA1
UBA3 UBAP1 UBXN8 UGT2B28 UQCRC1 UQCRH URM1 UTF1 VPS51 WDR74 YES1 YIPF2 ZDHHC24 ZMYND8 ZNF142 ZNF202 ZNF211 ZNF222 ZNF274 ZNF484 ZNF544 ZPR1 ZSCAN12 ZSCAN18 ZXDB

Gene set: GPRC5B knockdown 96h HEPG2
